Organism: Homo sapiens
Source: Enrichr library HDSigDB Human 2021
Set type: gene signatures collected for Huntington's disease research
Resource: https://www.hdinhd.org/

Genes (400):
ABL2, ACBD6, ACYP2, ADARB2, ADGRB3, ADGRL3, AGBL4, AHCYL2, AKAP6, AMBRA1, ANK2, ANKFN1, ANKRD12, ANKRD13C, ANKRD45, AP3B1, AP4S1, APC, ARB2A, ARFGEF1, ARHGAP26, ARHGAP6, ARID4B, ATAD2B, ATF2,
ATP11C, ATP6V1H, ATP9A, ATRN, ATRX, ATXN7, BBS9, BBX, BCL11A, BIRC6, BRD10, BRD4, BRINP3, BTAF1, BTBD10, BTBD9, CA10, CACNA1E, CACNA2D1, CADM1, CAMK2D, CCDC85A, CCDC88A, CCNL2, CCSER1,
CDC42BPA, CDH10, CDH18, CDH2, CDK13, CDK14, CENPC, CEP164, CFAP54, CHD6, CHD9, CHM, CHUK, CKAP5, CLASP1, CLOCK, CNNM1, CNOT4, CNTN4, CNTN6, CNTNAP2, CNTNAP5, COL25A1, COPB1, CREBBP,
CSPP1, CSTF3, CTNNA2, CUL5, CYP4X1, DACH1, DCC, DENND1A, DENND1B, DENND6A, DHX36, DIAPH2, DLG1, DMD, DNAAF9, DNAJC1, DOCK10, DOCK4, DOK6, DSCAM, DYNC1I1, EGFEM1P, EIF4G3, ELP4, EMC2,
EML6, ENAH, EP300, EPB41L4B, EPHA5, ESRRG, EXOC4, EXOC6B, EXT1, FAF1, FAM120A, FAM135B, FAM193A, FARS2, FBXL17, FGD4, FGF14, FHOD3, FMN2, FMNL2, FNDC3A, FRMD4A, FSTL5, GABRA2, GABRB1,
GALNT1, GALNT13, GAP43, GBF1, GIGYF2, GMDS, GPATCH8, GPI, GPM6A, GPR158, GRID2, GRIK2, GRK5, GRM7, GRM8, GUCY1A2, GUF1, HDAC8, HECW1, HERC2, HS3ST5, HS6ST2, HSPA4L, HSPA8, HTR2C,
IGF1R, JAZF1, KANSL1, KCNB2, KCND2, KCNH7, KCNT2, KDM6A, KHDRBS2, KIF1B, KIF5B, KLC1, KLHDC10, KMT2C, KMT5B, KPNA4, L3MBTL3, LCORL, LDB2, LHFPL3, LIN28B, LIN7A, LINGO2, LPGAT1, LRCH3,
LRFN5, LRIG2, LRP1B, LRRC7, LUC7L3, MACF1, MAGI2, MAN1A1, MAP2K4, MAPK1, MAPKAP1, MARK3, MBD5, MBNL1, MBTD1, MCTP1, MCU, MED13, MEIS2, MEMO1, MFN1, MGAT4C, MICU1, MID1, MIX23,
MKLN1, MLIP, MLLT3, MMP16, MNAT1, MT-ATP6, MT-CO1, MT-CO3, MTF2, MYCBP2, MYO9A, NALCN, NAV3, NCAM2, NCOA2, NCOR1, NELL1, NEXMIF, NIPBL, NKAIN2, NLGN1, NPAS3, NPEPPS, NR3C2, NR6A1,
NRF1, NRG1, NRG3, NRP1, NRXN1, NSD1, NSD3, NTM, NTNG1, NTRK3, OGT, OLFM3, PACRG, PAFAH1B1, PAK3, PAN3, PAPOLA, PARD3, PARP8, PBX1, PBX3, PCDH11X, PCDH11Y, PCDH7, PCDH9,
PCLO, PCNX1, PDE4B, PDE4D, PDS5B, PDSS2, PEAK1, PHACTR1, PHC3, PHF21A, PHIP, PIAS1, PIAS2, PIBF1, PKN2, PNISR, POU2F1, POU6F1, PPIG, PPM1E, PPP2R2B, PPP2R5E, PRDM10, PRDM16, PRKAR1B,
PRKDC, PRKG1, PRRC2C, PSMA3, PSME4, PTBP2, PTPRD, PTPRZ1, PURG, R3HDM1, RAB28, RAB3GAP1, RABEP1, RABGAP1L, RABL6, RALGAPA1, RALYL, RANBP17, RAPGEF6, RB1CC1, RBM26, RBM28, RBM5, RFX3, RGL1,
RGS6, RGS7, RIMS1, RIT2, RNF121, RNF180, ROCK1, RPRD1A, RPS6KB1, RSRC1, RTL4, RTN1, RUFY3, RYR2, RYR3, SBF2, SCAF8, SCAI, SCAPER, SDK1, SEMA6D, SENP6, SFMBT2, SGCD, SIK3,
SLC24A5, SLC4A10, SLMAP, SMCHD1, SMIM14, SMYD3, SNRNP48, SNTG1, SON, SP4, SPATA7, SSH2, ST7, ST7L, STAG1, STAG2, STRN3, STXBP4, TAF15, TAOK1, TASP1, TAX1BP1, TBC1D19, TENM3, THOC2,
TLK2, TMLHE, TMX3, TNIK, TNR, TNRC6C, TOP1, TOX, TRA2A, TRIP11, TRIP12, TRIP4, TRPC3, TRPC4, TRPM3, TSC22D1, TTC28, TTR, U2SURP, UBB, UBC, UBE3C, UBN2, UNC5D, UNC79,
URI1, USP14, USP34, USP47, USP48, UTY, VPS13D, VPS37A, VPS54, WAC, WDR17, WNK1, XPR1, YLPM1, ZBTB20, ZCCHC7, ZFHX3, ZFHX4, ZFPM2, ZMYM4, ZNF385B, ZNF407, ZNF521, ZNF804A, ZNF804B

Gene list: Genes Up-Regulated In Pvalb/Th-expressing Interneurons Of R6/2 Vs WT PMID32681824
Study: PMID:32681824
